Gene set: CPC008 A549 6H-BRD-K97936712-10.0
Species: Homo sapiens
Database: Enrichr library LINCS L1000 Chem Pert
Set type: genes differentially expressed after treatment with a drug or compound
Resource: https://clue.io/

Up-regulated or higher (65):
- ADH5 (alcohol dehydrogenase 5 (class III), chi polypeptide)
- ANKRD26 (ankyrin repeat domain 26)
- AP2S1 (adaptor related protein complex 2 subunit sigma 1)
- ATF5 (activating transcription factor 5)
- ATP2B3 (ATPase plasma membrane Ca2+ transporting 3)
- ATP2C1 (ATPase secretory pathway Ca2+ transporting 1)
- ATP6V0A1 (ATPase H+ transporting V0 subunit a1)
- BAP1 (BRCA1 associated deubiquitinase 1)
- C11orf71 (chromosome 11 open reading frame 71)
- C6orf62 (chromosome 6 open reading frame 62)
- CCL25 (C-C motif chemokine ligand 25)
- CD33 (CD33 molecule)
- CD47 (CD47 molecule)
- DTNA (dystrobrevin alpha)
- EPS8L1 (EPS8 signaling adaptor L1)
- ERC2 (ELKS/RAB6-interacting/CAST family member 2)
- FBXL12 (F-box and leucine rich repeat protein 12)
- FSD1 (fibronectin type III and SPRY domain containing 1)
- HAVCR1 (hepatitis A virus cellular receptor 1)
- HNF4A (hepatocyte nuclear factor 4 alpha)
- ITCH (itchy E3 ubiquitin protein ligase)
- KCND3 (potassium voltage-gated channel subfamily D member 3)
- KCNQ1 (potassium voltage-gated channel subfamily Q member 1)
- KRT31 (keratin 31)
- LARP1 (La ribonucleoprotein 1, translational regulator)
- LHCGR (luteinizing hormone/choriogonadotropin receptor)
- NPRL3 (NPR3 like, GATOR1 complex subunit)
- NQO2 (N-ribosyldihydronicotinamide:quinone dehydrogenase 2)
- NUDT7 (nudix hydrolase 7)
- OGT (O-linked N-acetylglucosamine (GlcNAc) transferase)
- PLP1 (proteolipid protein 1)
- PLS3 (plastin 3)
- PLSCR2 (phospholipid scramblase 2)
- PLSCR4 (phospholipid scramblase 4)
- PLXDC1 (plexin domain containing 1)
- PLXNA1 (plexin A1)
- PLXNB1 (plexin B1)
- POP5 (POP5 ribonuclease P/MRP subunit)
- PPFIBP2 (PPFIB scaffold protein 2)
- PPP1R14B (protein phosphatase 1 regulatory inhibitor subunit 14B)
- PRCP (prolylcarboxypeptidase)
- PRPF18 (pre-mRNA processing factor 18)
- RFPL2 (ret finger protein like 2)
- RIMS2 (regulating synaptic membrane exocytosis 2)
- RNASEH2A (ribonuclease H2 subunit A)
- SERPINB3 (serpin family B member 3)
- SLC22A1 (solute carrier family 22 member 1)
- SLC27A3 (solute carrier family 27 member 3)
- SLC29A1 (solute carrier family 29 member 1 (Augustine blood group))
- SLC30A10 (solute carrier family 30 member 10)
- SLC38A6 (solute carrier family 38 member 6)
- SLC38A7 (solute carrier family 38 member 7)
- SLC3A2 (solute carrier family 3 member 2)
- SLC5A6 (solute carrier family 5 member 6)
- SRC (SRC proto-oncogene, non-receptor tyrosine kinase)
- SRPK3 (SRSF protein kinase 3)
- SSTR3 (somatostatin receptor 3)
- STUM (stum, mechanosensory transduction mediator homolog)
- TBC1D1 (TBC1 domain family member 1)
- TCF7 (transcription factor 7)
- TRIM13 (tripartite motif containing 13)
- ZNF33B (zinc finger protein 33B)
- ZNF821 (zinc finger protein 821)
- ZNF862 (zinc finger protein 862)
- ZNF91 (zinc finger protein 91)

Down-regulated or lower (42):
- ACYP2 (acylphosphatase 2)
- ADAM28 (ADAM metallopeptidase domain 28)
- ADCK2 (aarF domain containing kinase 2)
- ADK (adenosine kinase)
- AHNAK (AHNAK nucleoprotein)
- AIMP2 (aminoacyl tRNA synthetase complex interacting multifunctional protein 2)
- ANXA11 (annexin A11)
- APPBP2 (amyloid beta precursor protein binding protein 2)
- ARHGAP33 (Rho GTPase activating protein 33)
- BBIP1 (BBSome interacting protein 1)
- CAPN1 (calpain 1)
- CDKN1C (cyclin dependent kinase inhibitor 1C)
- CLEC7A (C-type lectin domain containing 7A)
- COG7 (component of oligomeric golgi complex 7)
- CPOX (coproporphyrinogen oxidase)
- DDR1 (discoidin domain receptor tyrosine kinase 1)
- DNASE1L1 (deoxyribonuclease 1 like 1)
- DRAM1 (DNA damage regulated autophagy modulator 1)
- DUSP1 (dual specificity phosphatase 1)
- EED (embryonic ectoderm development)
- EGFR (epidermal growth factor receptor)
- EIF5A (eukaryotic translation initiation factor 5A)
- FAM174B (family with sequence similarity 174 member B)
- FOXO4 (forkhead box O4)
- FPR3 (formyl peptide receptor 3)
- GAS2 (growth arrest specific 2)
- GP2 (glycoprotein 2)
- HBB (hemoglobin subunit beta)
- HBS1L (HBS1 like translational GTPase)
- HOXA11 (homeobox A11)
- IGFBP3 (insulin like growth factor binding protein 3)
- IL13RA1 (interleukin 13 receptor subunit alpha 1)
- KIF14 (kinesin family member 14)
- LYRM1 (LYR motif containing 1)
- MELK (maternal embryonic leucine zipper kinase)
- NPAS2 (neuronal PAS domain protein 2)
- PHGDH (phosphoglycerate dehydrogenase)
- PLA2G15 (phospholipase A2 group XV)
- RNPS1 (RNA binding protein with serine rich domain 1)
- SESN1 (sestrin 1)
- SMC3 (structural maintenance of chromosomes 3)
- SNHG20 (small nucleolar RNA host gene 20)
